Gene set: Genes Down-Regulated In Cerebellum Of 18 Week Old WT Mice Vs Atxn 1 154Q/2Q Mice Both Treated With Vehicle GSE114674
Species: Mus musculus
Database: Enrichr library HDSigDB Mouse 2021
Study: GSE114674
Set type: gene signatures collected for Huntington's disease research
Resource: https://www.hdinhd.org/

Genes (58):
- Scn4b (sodium channel, type IV, beta)
- Tubb2a (tubulin, beta 2A class IIA)
- Fam117a (family with sequence similarity 117, member A)
- Prrt3 (proline-rich transmembrane protein 3)
- Htra1 (HtrA serine peptidase 1)
- Atcay (ATCAY kinesin light chain interacting caytaxin)
- Shc3 (src homology 2 domain-containing transforming protein C3)
- Stard3 (StAR related lipid transfer domain containing 3)
- Dusp15 (dual specificity phosphatase-like 15)
- Chst2 (carbohydrate sulfotransferase 2)
- Gas1 (growth arrest specific 1)
- Traf4 (TNF receptor associated factor 4)
- Ldlrap1 (low density lipoprotein receptor adaptor protein 1)
- Sac3d1 (SAC3 domain containing 1)
- Kcnj10 (potassium inwardly-rectifying channel, subfamily J, member 10)
- Ocel1 (occludin/ELL domain containing 1)
- Sdf2l1 (stromal cell-derived factor 2-like 1)
- Ap1s1 (adaptor protein complex AP-1, sigma 1)
- Nefm (neurofilament, medium polypeptide)
- Slc6a17 (solute carrier family 6 (neurotransmitter transporter), member 17)
- Hsd17b12 (hydroxysteroid (17-beta) dehydrogenase 12)
- Resp18 (regulated endocrine-specific protein 18)
- Gpx1 (glutathione peroxidase 1)
- Nefl (neurofilament, light polypeptide)
- Gys1 (glycogen synthase 1, muscle)
- Dnajc16 (DnaJ heat shock protein family (Hsp40) member C16)
- Rcc2 (regulator of chromosome condensation 2)
- Fbxl15 (F-box and leucine-rich repeat protein 15)
- Slc6a6 (solute carrier family 6 (neurotransmitter transporter, taurine), member 6)
- Fbxo10 (F-box protein 10)
- Tubb4b (tubulin, beta 4B class IVB)
- Cdk5r2 (cyclin dependent kinase 5, regulatory subunit 2)
- Mrps24 (mitochondrial ribosomal protein S24)
- Tmeff2 (transmembrane protein with EGF-like and two follistatin-like domains 2)
- Serpinh1 (serine (or cysteine) peptidase inhibitor, clade H, member 1)
- Nat8l (N-acetyltransferase 8-like)
- Pfkfb3 (6-phosphofructo-2-kinase/fructose-2,6-biphosphatase 3)
- Tshz2 (teashirt zinc finger family member 2)
- Pi4k2a (phosphatidylinositol 4-kinase type 2 alpha)
- Lman2 (lectin, mannose-binding 2)
- Cldn5 (claudin 5)
- Prmt2 (protein arginine N-methyltransferase 2)
- Ptpn5 (protein tyrosine phosphatase, non-receptor type 5)
- Vamp1 (vesicle-associated membrane protein 1)
- Cdc42ep1 (CDC42 effector protein 1)
- Kcnab2 (potassium voltage-gated channel, shaker-related subfamily, beta member 2)
- Sv2c (synaptic vesicle glycoprotein 2c)
- Pnpo (pyridoxine 5'-phosphate oxidase)
- Dym (dymeclin)
- B3gat1 (beta-1,3-glucuronyltransferase 1)
- Creld1 (cysteine-rich with EGF-like domains 1)
- Hdac4 (histone deacetylase 4)
- Slc25a25 (solute carrier family 25 (mitochondrial carrier, phosphate carrier), member 25)
- Ripor2 (RHO family interacting cell polarization regulator 2)
- Tob1 (transducer of ErbB-2.1)
- Elmo1 (engulfment and cell motility 1)
- Gmpr (guanosine monophosphate reductase)
- App (amyloid beta precursor protein)
